Gene list: CPC015 MCF7 6H-tc 1-10.0
Species: Homo sapiens
Database: Enrichr library LINCS L1000 Chem Pert
Set type: genes differentially expressed after treatment with a drug or compound
Resource: https://clue.io/

Up-regulated or higher (8):
- AFF1 (ALF transcription elongation factor 1)
- CCNC (cyclin C)
- DICER1 (dicer 1, ribonuclease III)
- EI24 (EI24 autophagy associated transmembrane protein)
- IL17RC (interleukin 17 receptor C)
- XK (X-linked Kx blood group antigen, Kell and VPS13A binding protein)
- ZWILCH (zwilch kinetochore protein)
- ZWINT (ZW10 interacting kinetochore protein)

Down-regulated or lower (4):
CDK10 CIB2 PTPRK ZNF839
